Gene list: Ire1-Xbp1 Natural Killer C-Myc GSE113214 1
Species: Mus musculus
Database: Enrichr library RNAseq Automatic GEO Signatures Mouse
Study: GSE113214
Set type: genes differentially expressed between conditions of a GEO RNA-seq study

Up-regulated or higher (249):
1700109H08Rik, 2210418O10Rik, 3110070M22Rik, 4930518I15Rik, 6330409D20Rik, A630001G21Rik, Abcc10, Abhd6, AC182748.3, Acbd4, Ace, Ccr9, Acss3, Adgrv1, Afap1, Agap1, AI854703, Ajuba, Akap12, Amz2, Aoc2, Arhgef7, Arl14ep, Armcx4, Arsg,
Atat1, Atp6v1g2, Atrip, Atxn7l3, Axl, Bag4, BC022687, Bcar1, Bhlhb9, Btk, C730034F03Rik, C9orf72, Capn11, Capn5, Ccdc166, Ccdc40, Ccdc77, Ccdc88a, Ccng1, Cd300ld, Cd55, Chit1, Chrnb2, Cnksr1, Col23a1,
Cox6b2, Cpeb4, Crip2, Ctif, Cul7, Cux1, Cux2, Cyp2u1, Cyyr1, Dbi, Ddi2, Ddit3, Dglucy, Dlg4, Dok3, Dpp4, Dsel, Dsp, Dstyk, E030037K01Rik, Efcab7, Eps8l1, Erdr1x, Etnk2, Fam110b,
Fam169b, Frmd4a, Fstl1, Fzd7, Gal3st2c, Galc, Gdpd5, Gk5, Glis3, Gm11474, Gm12715, Gm128, Gm14834, Gm16329, Gm20784, Gm21378, GM21833, GM21967, Gm26566, GM26602, Gm26712, Gm28036, Gm28043, Gm28438, Gm43802,
Gm44821, Gm6206, Gm6480, Gm8494, Gpr25, Grin2d, H2-Q6, H2-Q7, H3c6, Hacd1, Hexim2, Hgfac, Icosl, Igf1r, Ikzf2, Il3ra, Inka2, Intu, Itga3, Itgb3, Kalrn, Kbtbd6, Khdc1a, Khdc1b, Khdc1c,
Kif16b, Kif9, Klc2, Klf4, Klhl12, Kpna2rt, Krtcap3, Ldlrad3, Lgr6, Lmln, Lpp, Man2a2, Maneal, Map10, Map3k20, Marcks, Mbd4, Mcm9, Med1, Med24, Meis1, Mettl6, Mgll, Mid1, Mpeg1,
Msantd2, Msh3, Mtmr9, Mycbp2, Myh10, Myo1b, Myo9a, Nab2, Naip2, Naip5, Naip6, Ncf2, Nectin3, Nfam1, Nhsl3, Nnt, Nr1h3, Nt5e, Nxf1, Or4k40, Pcdhgb6, Pecam1, Pex11a, Pgap3, Phlda3,
Pick1, Plekhm1, Polrmt, Ppef1, Ppp1ccb, Ppp1r13l, Prkab2, Prlr, Pros1, Psrc1, Ptprk, Rabl3, Rai1, Rapgefl1, Rbbp5, Renbp, Ret, Rgs18, Rgs9, Rnf225, Rnpep, RP23-417L14.6, Rpl17-ps10, Rplp0-ps1, Rps13-ps1,
Rsph1, Scd3, Sema6d, Serpine2, Sirpa, Slc15a2, Slc16a10, Slc19a2, Slc7a7, Slco4a1, Snx7, Sspn, Tbc1d19, Tcf24, Thra, Tiam1, Tmem14a, Tmem231, Tmem267, Tmem45b, Tmem8b, Tmtc3, Tprkb, Trbc2, Trbj1-1,
Trbj1-3, Trbj2-1, Trio, Trp53bp1, Ttc3, Ttll5, Ube2t, Usp17lc, Vmn2r84, Wdfy1, Wdfy4, Wwc2, Xkr6, Xrcc3, Zbtb6, Zdhhc14, Zdhhc23, Zfp280d, Zfp397, Zfp513, Zfp644, Zfp691, Zfp964, Zxdc

Down-regulated or lower (250):
Gm8797 Gmppa Rpl10-ps3 Tamalin Alas2 Cdk20 Lonrf3 Tmem222 Trabd Rps11 Auts2 Ss18l2 Ftl1 Tfb1m Magt1 Nucb1 Mtrf1 Ufm1 Arfgap3 Edem1 Atp5pd Eif3k Tram1 H2bc6 Tmsb15b1
Atox1 P4hb Eif3e Sec61g H4c9 Creb3l2 Tmem126a Bet1 Rpl13a Coa3 Lrmda Tbc1d10a Lactb2 Fam174b Zfp322a Cyren Tmed3 Csrp1 Alg2 Sec61b Spcs2 Fbxo4 Mkks Pde8a Aup1
Tmem123 Ubb-ps Rpl36al Ptges Slc30a7 Mcrip1 Cand2 Uqcrh Aph1a Ptges2 Mettl23 Hmox2 Ggct Snd1 Ssr4 Nenf Ndufa6 Rpl22l1 Hba-a2 Ero1b Armcx3 Kpna2 Cmc1 Tmem37 Oat
Tbrg1 Adipor1 Iqcb1 Parva Fkbp7 Ormdl1 Zdhhc9 Mettl18 GM17374 Mgat2 Ppib Camk2b 9430038I01Rik Rack1 Calm3 Tmub1 Edem2 Dcaf7 Dnajc3 Gas2 Selenos Gm29394 Gngt1 Styx Eid2b
Krtcap2 Surf4 Gm10177 Dennd10 Gm15772 Erf Ncr1 Dennd5b Gm2541 Rpp21 Tsg101 Pithd1 Krt86 Col22a1 Pth1r Gskip Gng10 Vps25 Me3 Vamp7 Gorasp2 Shc4 Mccc1 Acyp2 2310022B05Rik
Cope Ndufb10 Rab4a Vps29 Ticam1 Ddx59 Leng1 Tfpt Tmed10 Yod1 Atp9a H1f5 Serp1 Sec24c Rpl37a Gm12070 Rps27a-ps3 Rpusd1 Glrx2 Lmf1 Ptdss1 Hbb-bs Gm9887 Gm13408 Dynlt1b
Serf2 Gzma Plpp5 Ube2j1 Jam2 Ercc1 Gm3055 Miso1 Meis3 Zdhhc12 Gm10036 Ppox Ssr3 mt-Nd3 Gm7299 Rpsa-ps11 Fgfbp3 Dnajc4 Lyrm2 Atg4d Tmed2 Zfp324 Ikbke Gm8935 Txndc11
Sec24d Pxmp2 Srp9 Guf1 Tnip3 Preb Uckl1 Gm12013 Cdk5rap3 Ddx28 Btaf1 Selenok Tpgs1 Elovl1 Gm5619 Ficd Ptdss2 Acot8 Ddx43 Tmem160 Hbb-bt Tmem38b Josd2 Glt8d1 Bcat2
Irf3 Dnajb9 Rilpl1 Gm13736 Rpl10 Ide Susd3 Txndc5 Thap7 Rplp0 H2-D1 Rpl17 Psen2 Dxo Dnpep Slc33a1 Ctse Rdm1 Nphp3 Zswim1 Polr3k Gm13147 G430095P16Rik Chad Kptn
Cuta Rbm42 Gm5869 Sec11a Cyth2 Rfx5 Nup210 Pisd-ps2 Ggact Rpsa-ps10 Jtb Gm45062 Rint1 H2-M3 Hba-a1 Tmed9 Cnbd2 Tnni1 Becn1 Dhtkd1 Gm20517 Tmem242 Uba5 Srgap2 Actr3-ps
